GNL3L
Homo sapiens, CM4AI KOLF21J CRISPRi Gene Perturbation Atlas, Harmonizome

Up-regulated genes (361):
GPR155, DPP7, HSD17B6, RDH5, HACD4, HMGCL, ZNF684, ZNF391, ZNF567, TRIM61, PCDH9, NBAS, ADHFE1, IGSF5, HBQ1, ZNF382, MBTPS2, CERS2, PRSS36, SMN2, RGS11, EHHADH, LRRC57, ZCCHC18, TNNT2,
EFCAB7, P3H3, CD40, BCO2, VPREB3, SETD7, TCP11L2, H3C7, VSTM2B, ANKRD13A, PCSK5, ABHD15, DCLK2, ME3, PYCARD, PIP5KL1, RERG, ZNF57, CD177, MANEAL, C12orf60, B3GALT4, KHNYN, TLCD1, PKP1,
CUZD1, DGCR2, PLEKHG4, TUBGCP6, TAS2R4, NBPF9, HAVCR2, FBXL16, EMILIN2, UCP1, L1CAM, IL2RB, CYTH1, DHX16, LRRC7, PKP3, TRIM9, CCDC149, NOXRED1, SNRNP200, GZF1, FZR1, KLC2, FAM174A, NPIPA5,
AADAT, STX1B, NDUFB10, AMOT, ARSD, TMPRSS11E, BLVRB, TMEM198, PRH1-TAS2R14, NPIPA6, PSMC6, ERICH6, MRPS16, FAM3A, COQ6, PRR18, RASAL2, MTCP1, ASMT, TOE1, CYB561D2, GGA3, STOX1, POGLUT2, SLC67A2,
SGF29, DHRS13, AKR1D1, TEDC2, GUCA1A, STAT6, MYRFL, PLGLB2, PLA2G3, PKHD1, C19orf84, FRAT1, PLEKHG5, ACTN3, KCNN3, TMX4, TDRD5, ADCK5, PPFIA2, GDPD2, STK31, SLC35A4, TRPC3, HS3ST2, GAB3,
BTN2A2, ARRDC2, SPACA5, MAP2, BAZ2B, MYOF, ZSWIM8, ST8SIA6, SYT4, ZNF487, PNPLA7, CSRNP1, SH2D6, NOXO1, SLC5A10, SNAPC3, ZNF300, TMEM14A, FOXO6, FABP3, NBPF15, CDK5RAP3, ADCY5, SPATA33, REPS2,
MYO7A, CD101, TMEM187, IL7R, NIBAN2, PLPPR2, NPW, C17orf78, LOXL3, WDR13, NRG1, SLC9A5, APOBEC3D, PCDHB3, ALDH5A1, TMEM200C, ALKAL2, CEP15, PIGW, MAPKAPK2, MIXL1, C11orf58, ENO3, SERPINI1, PCDH10,
GNAS, LYRM1, GNB3, SHQ1, MYO1H, SOX13, MRRF, TMPRSS6, CFAP92, NLRC4, ZKSCAN3, SLC25A35, GLB1L2, BUD31, SLC38A2, MMP11, CES2, SCN11A, CYSRT1, SIX4, POLR2H, ASXL3, TXK, NPIPB2, ELL3,
LDB3, CATSPERB, ALDH8A1, LTO1, SH3BGRL2, PPP1R16B, E2F8, EMC4, SLC13A4, AIFM2, CHP2, GSK3A, PEBP4, TEX22, BATF3, ANKRD54, SMC1B, MOSPD2, RSPO4, MKX, CLVS2, CHCHD3, TIMP2, GRIN3B, NOTCH2NLA,
ATG9B, POMGNT1, C16orf46, CIZ1, RASSF9, OLFML2B, GJB7, TOM1L2, IHO1, TSPAN9, BMP4, C5AR2, ABAT, ONECUT2, TSSK6, CERCAM, GPA33, GCDH, FDXACB1, ZNF23, LSM11, TTC6, NSUN5, MUS81, GPR135,
HRH3, MOB2, BAHD1, RAMACL, UQCC4, ORM2, CNR1, PXMP4, R3HDM2, SYBU, KCNC3, CCDC92, ADM, JAK3, RBM41, KCNU1, KRT222, GBGT1, PNRC2, NPTX2, AMBN, SCARA3, QTGAL, ACVR1C, ADAP2,
MMP25, RPGR, VPS18, NEFL, NKAIN4, ZNF316, TNK2, SOX6, EPHA2, LIN7A, ZNF552, ACBD4, QRFP, COX6A2, MYG1, RGS19, TMEM25, SLC12A5, DDX51, KCNA7, DIABLO, C22orf15, MITF, FLRT2, TNFRSF19,
MARCHF11, NATD1, LRP10, PCGF1, DIRAS1, CEL, STK32A, NDRG4, ATG16L2, SNX11, ASB18, ZKSCAN2, ACTRT3, DNAH9, KCTD5, ZFPM2, ARMC12, DCXR, DNAJC12, SIM2, SEMA7A, ZNF184, GREB1L, JPT1, CACNA1I,
VEGFA, GJC3, TMOD1, PPP2R5E, GRID2IP, CEP120, BBOX1, KLF1, FAM24B, ATP4A, CDX4, SUV39H1, PLEK2, GGN, SYTL1, NUTM2E, TRIM38, GRAMD1C, ADRA2B, EVA1A, SIX5, MYCBPAP, LYPD3, HHIPL1, QSOX2,
CFAP68, EXOSC5, CNTFR, EPB41L1, STK32B, PCDHB5, VSTM5, TRMT9B, TBC1D10A, SOBP, THAP12
